Organism: Homo sapiens
Source: Enrichr library LINCS L1000 Chem Pert Consensus Sigs
Set type: genes differentially expressed after treatment with a drug or compound
Resource: https://maayanlab.cloud/sigcom-lincs/#/Download

Up-regulated or higher (248):
ATP5MC2, MS4A4A, KCND3, SLC12A2, AQP1, LRP4, EDN3, LSM5, TNC, TRIM14, SERPING1, BAMBI, TFPI, NUTF2, CAPN6, UGT2B28, CDC42SE1, LGALS3BP, CHPT1, CCNF, A2M, ITM2C, DNAJC12, MGP, MAGEA3,
RND3, CBR3, C1R, CEACAM1, NES, TRH, MUC5B, PSPC1, C1S, SERPINA1, MTHFD1, NEBL, SLA, PCNA, SPRY2, MAGEA12, SCD5, LY6E, CHL1, MACF1, SLC39A8, BARD1, FABP1, PXMP2, HERC5,
RNASE3, CDC42, MREG, CAV1, SLC2A5, SLC75A1, BRCA1, IRS1, SLC5A6, VWF, FCGBP, DDX21, SLC12A7, SPARCL1, RARRES1, ANXA6, EIF2S3, RRAGD, LMO2, S100A11, PEG3, PROM1, SORBS3, ERGIC3, ZYX,
SLCO1B3, HOMER1, ICAM2, CD163, USP6NL, FHOD1, CEACAM5, LGALS1, NPY1R, MAPK13, HAMP, SLC24A3, SCGB2A2, BCL2A1, CXCL2, COL6A3, CLU, MGLL, STAB1, RGS5, PDZK1, CDCA4, SUV39H1, CFD, PLCB3,
S100P, TRIP10, SERPINA3, RPL36, IFITM1, ATIC, CXCL12, AGR2, IMPDH2, TSPAN4, EVA1B, SMYD2, PSMD4, COMT, SMAGP, TPBG, OLA1, AOPEP, C9, CXCL1, IL2RG, POLE3, PDLIM1, LYZ, MATN2,
MMP7, ERLIN1, SCUBE2, COL2A1, VSNL1, SLC27A2, SYBU, RBMS1, DAXX, SQOR, MCAM, ZW10, EEF1D, CADPS2, ARAP2, MYH11, CORO1A, OPHN1, PCM1, TSPAN13, HOPX, SYNM, C1QA, RAPGEF5, SOBP,
SLC25A15, LASP1, ADAT1, CD320, CYTL1, RGS1, ELOVL2, TRPS1, GNG5, CAPNS1, SLC25A37, BGN, KRT19, MAGEA6, TPM4, HOXC6, S100A8, ACSL5, FGF13, STARD13, RELN, HBB, GLUL, BCL3, PPP1R11,
ERG, ACTA2, ETV5, TENT5A, NME4, ITM2A, PLPBP, ANO1, CTSW, PDE4B, RABEPK, WIF1, ABCC5, MAB21L2, MX1, CHSY1, PLS3, ACD, SLC6A14, FGGY, SPINK2, VPS28, WAS, MT1M, CSRP1,
CYP2C9, TYMS, DKK1, CLDN5, ADGRG6, VSIG4, HSPA2, ARHGDIB, DLC1, IFITM2, IL13RA2, CASP2, C1QB, TNS3, CD93, CX3CL1, YTHDF1, CDH5, PLAT, SVIL, CEACAM6, CYP1A2, CST3, SPRY4, PFKFB3,
DLG5, TMEM100, C7, BATF3, TAT, CYP4F2, KRT13, FLNA, PIPOX, CPNE1, TYROBP, MMP9, CXCL6, ESR1, NR2F2, COL9A3, SLCO2B1, CFH, PLAC8, SPRED2, MSL1, NCALD, MTUS1

Down-regulated or lower (245):
ABCC4, ADAM9, ADM, AHNAK, AHNAK2, AK1, AKR1B1, AKR1C1, AKR1C2, AKR1C3, ALDH2, ALDH3A2, AMMECR1, ANO10, ANPEP, ANXA4, ARG2, ARMCX2, ATP10D, ATP2C1, BAD, BASP1, BEX4, BIK, BNIP3,
BTBD3, BTG2, CA12, CALB1, CAMK1, CAMSAP2, CCN3, CCNG2, CCR2, CD1B, CD1E, CD36, CD55, CD8A, CD9, CDA, CDC20, CDH1, CDKN1C, CEBPZ, CGA, CHAC1, CHST2, CITED2, CKAP4,
CKB, CLEC7A, CLGN, COL10A1, COL11A1, COL4A3, COLEC12, COMP, CPM, CXCR4, CYP1B1, DCLK1, DDIT3, DEGS1, DNAJB9, DPP4, DSC1, DSP, EIF1AY, EIF2AK3, ENO2, EPB41L3, F2RL1, FABP4, FABP6,
FAM117A, FAP, FBN1, FBXO28, FCER1A, FEZ1, FHOD3, FKBP11, FKBP1B, FLG, FOLR1, FSD1, FST, FTH1, FZD5, FZD7, G6PD, GADD45A, GAL, GAS6, GDF15, GLRX, GLS, GMPR, GOLGA5,
GSTA1, GSTT1, HMOX1, HPN, HSPA6, HTATIP2, IER3, IFNGR1, IL10RA, INPP5F, IPO13, IRS2, ITGA6, ITGBL1, KCNK3, KCNN2, KLF13, KLHL3, KLK2, LBH, LDOC1, LGALS2, LGR4, LGR5, LOX,
LRRC15, MAP4K5, MAPK6, MBOAT2, METRN, MFAP5, MGAT2, MGAT4B, MINPP1, MKRN1, MMP1, MS4A1, MTCL1, MXI1, MYCL, MYO6, NCOA3, NELL2, NETO2, NFE2L3, NID2, NMU, NOX4, NPR3, NUAK1,
NVL, NXN, ODC1, ORAI3, ORC1, P3H2, P4HA1, PDZK1IP1, PEA15, PEG10, PFKM, PGRMC2, PHACTR2, PHLDA2, PIK3CA, PLIN2, PMM2, PPOX, PPP1R15A, PRDX2, PRKAR2B, PRKCD, PRUNE2, PTGER3, PTGS1,
PTGS2, PTPN12, PYCARD, PYGB, QPCT, RDH11, REC8, RGCC, RNF103, RORA, RPS4Y1, RTN1, RTN2, RTN3, S100A2, SCG5, SCGB2A1, SERPINB2, SGK1, SLC38A2, SLC3A1, SLC3A2, SLC6A15, SLC6A8, SLC7A7,
SLC7A8, SLFN12, SNAI2, SNCA, SOX11, SPINK1, SPOCK1, SPON1, SPTSSA, SQSTM1, SST, ST3GAL5, STAM, STAP1, STC2, STK10, STX3, SULT1C2, SUPV3L1, TCF4, TCL1A, TCTA, TGFBI, TGFBR2, THBS2,
TIMM22, TIPARP, TMEM158, TMEM165, TMT1A, TRAPPC3, TRIM2, TUBA1A, TUBB2A, TUFT1, TXNIP, TXNRD1, UCHL1, UROD, VCAN, VEGFA, VEGFC, WASF1, ZBED5, ZNF195

Set: YM-298198
